Gene list: Busulfan_NCI-H596
Species: Homo sapiens
Database: Harmonizome dataset Tahoe Therapeutics Tahoe 100M Perturbation Atlas
Description: Busulfan perturbation in NCI-H596 cell line (Tahoe Therapeutics)
Set type: drug perturbation
Association: gene-drug perturbation associations by differential expression of gene following drug perturbation
Measurement: gene expression by RNA-seq

Increased expression (97):
- ADAMTS6 (ADAM metallopeptidase with thrombospondin type 1 motif 6)
- ATXN1 (ataxin 1)
- ITGA6 (integrin subunit alpha 6)
- ROCK2 (Rho associated coiled-coil containing protein kinase 2)
- TRA2A (transformer 2 alpha homolog)
- JMJD1C (jumonji domain containing 1C)
- ANXA2 (annexin A2)
- MYO10 (myosin X)
- EFNA5 (ephrin A5)
- AKAP13 (A-kinase anchoring protein 13)
- ETV6 (ETS variant transcription factor 6)
- PAPPA (pappalysin 1)
- SLC12A2 (solute carrier family 12 member 2)
- LMO7 (LIM domain 7)
- PITPNC1 (phosphatidylinositol transfer protein cytoplasmic 1)
- BIRC6 (baculoviral IAP repeat containing 6)
- TBC1D8 (TBC1 domain family member 8)
- HNRNPU (heterogeneous nuclear ribonucleoprotein U)
- DNAJC5 (DnaJ heat shock protein family (Hsp40) member C5)
- PTK2 (protein tyrosine kinase 2)
- ZNF292 (zinc finger protein 292)
- VMP1 (vacuole membrane protein 1)
- AKAP12 (A-kinase anchoring protein 12)
- FMNL2 (formin like 2)
- USP34 (ubiquitin specific peptidase 34)
- MMAB (metabolism of cobalamin associated B)
- CTBP2 (C-terminal binding protein 2)
- ANKRD28 (ankyrin repeat domain 28)
- PRRC2C (proline rich coiled-coil 2C)
- CTNNA1 (catenin alpha 1)
- GBE1 (1,4-alpha-glucan branching enzyme 1)
- PDE8A (phosphodiesterase 8A)
- MYO1E (myosin IE)
- MBNL1 (muscleblind like splicing regulator 1)
- GPC6 (glypican 6)
- NF1 (neurofibromin 1)
- KCNMA1 (potassium calcium-activated channel subfamily M alpha 1)
- GOLGB1 (golgin B1)
- PTPN12 (protein tyrosine phosphatase non-receptor type 12)
- IGF2BP2 (insulin like growth factor 2 mRNA binding protein 2)
- EZR (ezrin)
- FNDC3B (fibronectin type III domain containing 3B)
- NALF1 (NALCN channel auxiliary factor 1)
- NFAT5 (nuclear factor of activated T cells 5)
- ANKHD1 (ankyrin repeat and KH domain containing 1)
- GOLGA4 (golgin A4)
- NIPBL (NIPBL cohesin loading factor)
- SBF2 (SET binding factor 2)
- YWHAZ (tyrosine 3-monooxygenase/tryptophan 5-monooxygenase activation protein zeta)
- RPL11 (ribosomal protein L11)
- PABPC1 (poly(A) binding protein cytoplasmic 1)
- SLC38A2 (solute carrier family 38 member 2)
- FN1 (fibronectin 1)
- LPP (LIM domain containing preferred translocation partner in lipoma)
- ASCC3 (activating signal cointegrator 1 complex subunit 3)
- ACTG1 (actin gamma 1)
- STXBP1 (syntaxin binding protein 1)
- NAP1L1 (nucleosome assembly protein 1 like 1)
- IFIT2 (interferon induced protein with tetratricopeptide repeats 2)
- ZBTB20 (zinc finger and BTB domain containing 20)
- YBX3 (Y-box binding protein 3)
- RTN4 (reticulon 4)
- ISG15 (ISG15 ubiquitin like modifier)
- DCBLD2 (discoidin, CUB and LCCL domain containing 2)
- PSD3 (pleckstrin and Sec7 domain containing 3)
- PIAS1 (protein inhibitor of activated STAT 1)
- TNRC6B (trinucleotide repeat containing adaptor 6B)
- LOC102724023 (glutamine amidotransferase class 1 domain containing 3B)
- PRKCA (protein kinase C alpha)
- TXNIP (thioredoxin interacting protein)
- CD44 (CD44 molecule (IN blood group))
- LRRFIP1 (LRR binding FLII interacting protein 1)
- CALR (calreticulin)
- HSP90AB1 (heat shock protein 90 alpha family class B member 1)
- SYP (synaptophysin)
- KIF5B (kinesin family member 5B)
- HERC4 (HECT and RLD domain containing E3 ubiquitin protein ligase 4)
- MBOAT4 (membrane bound ghrelin O-acyltransferase MBOAT4)
- MYOF (myoferlin)
- CTNND1 (catenin delta 1)
- ZC3H3 (zinc finger CCCH-type containing 3)
- SMYD3 (SET and MYND domain containing 3)
- ERC2 (ELKS/RAB6-interacting/CAST family member 2)
- PGK1 (phosphoglycerate kinase 1)
- GPRC5A (G protein-coupled receptor class C group 5 member A)
- MORF4L2 (mortality factor 4 like 2)
- HDLBP (high density lipoprotein binding protein)
- ZMYND8 (zinc finger MYND-type containing 8)
- NDRG1 (N-myc downstream regulated 1)
- P4HA1 (prolyl 4-hydroxylase subunit alpha 1)
- AGAP1 (ArfGAP with GTPase domain, ankyrin repeat and PH domain 1)
- TXNRD1 (thioredoxin reductase 1)
- ELL2 (elongation factor for RNA polymerase II 2)
- DST (dystonin)
- IFIH1 (interferon induced with helicase C domain 1)
- CANX (calnexin)
- SAMD4A (sterile alpha motif domain containing 4A)

Decreased expression (100):
- GAPDH (glyceraldehyde-3-phosphate dehydrogenase)
- MT2A (metallothionein 2A)
- PTMA (prothymosin alpha)
- IGFBP3 (insulin like growth factor binding protein 3)
- STC1 (stanniocalcin 1)
- RPS12 (ribosomal protein S12)
- VIM (vimentin)
- PDE10A (phosphodiesterase 10A)
- HSP90AA1 (heat shock protein 90 alpha family class A member 1)
- MCL1 (MCL1 apoptosis regulator, BCL2 family member)
- HMGA2 (high mobility group AT-hook 2)
- EXT1 (exostosin glycosyltransferase 1)
- RPL23 (ribosomal protein L23)
- RPS19 (ribosomal protein S19)
- LDHA (lactate dehydrogenase A)
- CXCL8 (C-X-C motif chemokine ligand 8)
- SHANK2 (SH3 and multiple ankyrin repeat domains 2)
- TOP6BL (TOP6B like initiator of meiotic double strand breaks)
- IGF2 (insulin like growth factor 2)
- LAMC2 (laminin subunit gamma 2)
- SLTM (SAFB like transcription modulator)
- RPS25 (ribosomal protein S25)
- PTPRM (protein tyrosine phosphatase receptor type M)
- ENO1 (enolase 1)
- RPS8 (ribosomal protein S8)
- TPT1 (tumor protein, translationally-controlled 1)
- IMMP2L (inner mitochondrial membrane peptidase subunit 2)
- CSNK1A1 (casein kinase 1 alpha 1)
- VCL (vinculin)
- COL5A1 (collagen type V alpha 1 chain)
- THSD4 (thrombospondin type 1 domain containing 4)
- PHLDB2 (pleckstrin homology like domain family B member 2)
- RPL37A (ribosomal protein L37a)
- RPLP2 (ribosomal protein lateral stalk subunit P2)
- HSPD1 (heat shock protein family D (Hsp60) member 1)
- LAMB3 (laminin subunit beta 3)
- CDH13 (cadherin 13)
- TMSB10 (thymosin beta 10)
- HSPA5 (heat shock protein family A (Hsp70) member 5)
- PDE4D (phosphodiesterase 4D)
- SERPINE1 (serpin family E member 1)
- DIAPH2 (diaphanous related formin 2)
- ERO1A (endoplasmic reticulum oxidoreductase 1 alpha)
- ELF3 (E74 like ETS transcription factor 3)
- GRAMD1B (GRAM domain containing 1B)
- RPS6 (ribosomal protein S6)
- SIPA1L3 (signal induced proliferation associated 1 like 3)
- ASPH (aspartate beta-hydroxylase)
- ITGB1 (integrin subunit beta 1)
- SLC25A37 (solute carrier family 25 member 37)
- CEMIP (cell migration inducing hyaluronidase 1)
- RBM39 (RNA binding motif protein 39)
- HNRNPC (heterogeneous nuclear ribonucleoprotein C)
- RPLP1 (ribosomal protein lateral stalk subunit P1)
- NAV2 (neuron navigator 2)
- RAD51B (RAD51 paralog B)
- EGFR (epidermal growth factor receptor)
- RBM25 (RNA binding motif protein 25)
- LOC112694756 (uncharaterized LOC112694756)
- SLC38A1 (solute carrier family 38 member 1)
- RPL34 (ribosomal protein L34)
- TPM4 (tropomyosin 4)
- HSP90B1 (heat shock protein 90 beta family member 1)
- PKM (pyruvate kinase M1/2)
- TRIO (trio Rho guanine nucleotide exchange factor)
- PLOD2 (procollagen-lysine,2-oxoglutarate 5-dioxygenase 2)
- RPL31 (ribosomal protein L31)
- MGAT5 (alpha-1,6-mannosylglycoprotein 6-beta-N-acetylglucosaminyltransferase)
- RAB7A (RAB7A, member RAS oncogene family)
- KTN1 (kinectin 1)
- RPS3 (ribosomal protein S3)
- RPL26 (ribosomal protein L26)
- HLA-B (major histocompatibility complex, class I, B)
- RABGEF1 (RAB guanine nucleotide exchange factor 1)
- CD55 (CD55 molecule (Cromer blood group))
- DOCK5 (dedicator of cytokinesis 5)
- HDAC9 (histone deacetylase 9)
- B2M (beta-2-microglobulin)
- MAP4 (microtubule associated protein 4)
- NCOA3 (nuclear receptor coactivator 3)
- POTEF (POTE ankyrin domain family member F)
- RUNX1 (RUNX family transcription factor 1)
- FTL (ferritin light chain)
- PARD3 (par-3 family cell polarity regulator)
- KMT2C (lysine methyltransferase 2C)
- NONO (non-POU domain containing octamer binding)
- PLCB1 (phospholipase C beta 1)
- MYO6 (myosin VI)
- SPAG9 (sperm associated antigen 9)
- DSCAM (DS cell adhesion molecule)
- UBE2D3 (ubiquitin conjugating enzyme E2 D3)
- MKLN1 (muskelin 1)
- SLC2A3 (solute carrier family 2 member 3)
- IFIT3 (interferon induced protein with tetratricopeptide repeats 3)
- MACF1 (microtubule actin crosslinking factor 1)
- KMT2E (lysine methyltransferase 2E (inactive))
- RPL12 (ribosomal protein L12)
- EIF1 (eukaryotic translation initiation factor 1)
- ZFAND3 (zinc finger AN1-type containing 3)
- ZSWIM6 (zinc finger SWIM-type containing 6)
